Set: Luliconazole
Species: Homo sapiens
Database: Enrichr library LINCS L1000 Chem Pert Consensus Sigs
Set type: genes differentially expressed after treatment with a drug or compound
Resource: https://maayanlab.cloud/sigcom-lincs/#/Download

Up-regulated or higher (247):
FCGBP, IRF1, HNMT, THBD, CYP1A1, PLSCR1, SATB2, NUDT4, MAGT1, FLG, GCH1, PLAT, GBP1, CEACAM6, CSTA, HSPD1, UMOD, AKR1B10, CYB5R4, GASK1B, S100A7, SLC25A13, BAMBI, REG3A, ARHGEF3,
TYRP1, ABCG2, PALMD, APOC2, RARRES1, AZGP1, HMGCS2, LRIF1, AOC1, KHDRBS3, PCTP, GGH, RIPK2, FERMT1, IDE, KRT23, SPRR1B, STX1A, APOA1, DNTT, NAT1, TF, FABP7, CIAO3, HP,
APOC3, RNASEH2A, DEFB1, CHD7, HACD3, DACH1, RHOB, PRKD3, B4GALT4, CDC42, ACE2, SERPINA1, PODXL, SKAP2, OLFM4, POP5, PTBP3, BHLHE41, PSAT1, NSG1, FABP1, YWHAB, ALDH3B2, BMP2, RTP4,
ALDOB, TNFAIP2, EML4, CA2, GRIA2, PI3, NCOA4, KLF4, DPYD, SERPINB4, B3GNT2, CETN2, KLK7, PSTPIP2, CASP10, DUOX2, PTX3, S100A2, CXCL12, WASHC4, ACKR3, LAPTM4B, MARCKS, PRPF4, RHOBTB1,
TNFSF10, SERPINB5, VAMP8, FOSB, KLK6, SMAP1, SERPINA3, TMPRSS4, UBE2C, CXADR, PSMG1, ADD3, FAM107A, TLR4, PSMB3, MAFB, AQP3, KLF2, TRIM29, SLC25A46, CST3, ID4, MMP7, E2F2, BCL2A1,
APOA2, SPRR1A, KRT13, BHMT, BCAT1, PSCA, ATP6V1G1, SERPINB1, SLC6A14, CALML5, DHRS9, ENC1, HPD, SRPX2, S100A9, HBB, CDH2, NUDT21, RPA3, GPX2, KRT16, TGFBR2, EPHB2, ALDH3A1, DEFA6,
FOSL2, PLP1, EIF5, ODAM, UGT2B28, SELE, NME1, TP53, AK4, LCN2, RPL26L1, CPD, SRC, STUB1, GBP2, TNFRSF11B, CFI, LY6D, DDX21, BMP6, PLBD1, AKR1C3, NDC1, PSMB4, CDK1,
BBOX1, SLC16A1, TSPAN31, RCAN1, EAPP, PDZK1IP1, CXCL6, TEK, YIPF5, CXCL11, GOLT1B, LGR5, NUSAP1, HIPK3, KANK1, ABLIM1, IVL, LMO4, CLU, PCNA, QPCT, NEK7, PGK1, TAF7, S100P,
SAMD9, KIF20A, ARG1, CYB5A, MLH1, DOK5, TCN1, SORD, KRT6A, DPEP1, GLIPR1, SERPINB3, TM4SF1, MBOAT2, CDC42EP3, MRPL33, GAP43, KRT6B, ADAT1, DHFR, FGFR4, GPX3, HAT1, RNF167, SET,
TMEM14A, GATM, ALB, GNA13, CX3CL1, RNF128, PCYOX1, ALCAM, MINPP1, RBMS1, MME, ROBO1, PDZK1, KRT1, PDK1, ADI1, SCML1, FGFR3, KIF5C, GLDC, PAH, ID3

Down-regulated or lower (246):
ABCA2, ABHD3, ACAD8, ACTG2, ADARB1, ADCY1, ADGRF5, ADGRG2, AKAP8, AKT1, ALOX5, AMPD3, APOD, ARHGEF10, ASMTL, ASPN, AXL, BAD, BCAT2, BRD1, BSG, C2CD5, CA12, CBX6, CCL19,
CD55, CD63, CD9, CDC25B, CELF1, CHN2, CHRDL1, CHST1, CILP, CKB, COL15A1, COL16A1, COL21A1, COL5A2, COL6A2, CTBP2, CTSK, CXCL13, CYB5R2, CYFIP2, DAPK1, DCLK1, DDX42, DEGS1, DKK3,
DLD, DNAJA3, DOCK4, DSE, DUSP5, EDRF1, EEF1A2, EGFL6, EVA1B, FADS2, FAP, FASN, FBLN1, FBXO28, FEZ1, FGFR1, FN1, FNBP1, FOXO1, FST, FSTL1, FTH1, FUT1, FXR1, FZD2,
GABBR1, GNA11, GNA15, GNL2, GPNMB, GPR88, GREM1, GRN, HAUS3, HLA-B, HLA-C, HLA-F, HMG20B, HNRNPA1, HOXC10, HSD17B2, HSPB6, IFI6, IGSF3, IKZF1, INHBA, INPP5A, IQCE, ITGA7, ITM2A,
JCHAIN, KIAA0930, KIF5B, KLC1, KRT18, KRT7, LAMA4, LAMB1, LAMP5, LGALS1, LMO3, LOXL2, LPAR1, LYZ, MAEA, MAF, MAGED1, MAOA, MAOB, MAP7D1, MB, MCOLN1, METRN, MGLL, MICAL2,
MLPH, MMP9, MN1, MRPS2, MT1E, MT1M, MTCL1, MTUS1, MX1, MYBPC1, MYLK, NBPF10, NCDN, NID2, NOTCH1, NOTCH2NLA, NPY, NUDT9, NVL, NXN, OPN3, PACSIN2, PAEP, PCOLCE, PDE10A,
PDE4DIP, PDE9A, PDGFRL, PEG10, PFKM, PIEZO1, PILRB, PKD2, PLA1A, PLA2G4C, PLA2G7, PLAAT3, PLEKHA5, PLEKHM1, PLIN2, PLXNB2, PLXND1, PMM2, PMP22, PNMA8A, PPP1R16B, PPP1R1A, PPP3CA, PRAME, PRKAR2B,
PRKCZ, PRSS8, PSMB8, PTGDS, PTP4A3, PXDN, PXN, RAB11FIP2, RAB40B, RAMP1, RASL12, RBM6, RCAN2, RCBTB1, REEP1, RERE, RTN2, RUNX3, SDC3, SDS, SEC14L1, SERPINB9, SERPINF1, SFI1, SFTPB,
SH2B3, SH3BGRL, SHC1, SIRT3, SLC16A6, SLC20A1, SLC25A6, SLC26A2, SLC75A1, SMARCD3, SMTN, SMURF2, SMYD3, SNAP25, SNX1, SPG7, SPON2, SPP1, SRPX, STAB1, TACC2, TESC, TFAP2C, TFPI2, TGFBI,
TIMP1, TLE2, TMEM158, TMPRSS3, TPM2, TPSAB1, TPSB2, TRAPPC3, TRIOBP, TRIP6, TRPM4, TSPAN13, TSPAN9, TUBA1A, VAMP1, WASL, WDR13, YBX3, YME1L1, ZBTB18, ZNF83
